Increased drug resistance in COV362, Olaparib
Homo sapiens, BioGRID ORCS

Cells: COV362 (Cancer Cell Line)
Setup: Drug Exposure, 14 Days, Olaparib
Phenotype: response to chemicals
Library: GECKO (CRISPRn, knockout, Cas9)
Format: Pool, positive selection
Genes scored: 715
Analysis: STARS
Hit criterion: Score.2 (p-Value) < 0.01
Study: He YJ (2018), PMID 30464262

Hits (18):
- DYNLL1 (dynein light chain LC8-type 1): STARS Score 9.12
- SHLD1 (shieldin complex subunit 1): STARS Score 8.95
- TP53BP1 (tumor protein p53 binding protein 1): STARS Score 8.9
- ATMIN (ATM interactor): STARS Score 7.16
- IFNAR1 (interferon alpha and beta receptor subunit 1): STARS Score 6.19
- IFNAR2 (interferon alpha and beta receptor subunit 2): STARS Score 6.16
- TEN1 (TEN1 subunit of CST complex): STARS Score 4.89
- DHX29 (DExH-box helicase 29): STARS Score 4.75
- NHEJ1 (non-homologous end joining factor 1): STARS Score 4.43
- SHLD2 (shieldin complex subunit 2): STARS Score 4.37
- BET1L (Bet1 golgi vesicular membrane trafficking protein like): STARS Score 4.12
- RUNX1 (RUNX family transcription factor 1): STARS Score 4.1
- HLA-E (major histocompatibility complex, class I, E): STARS Score 4.03
- MTF2 (metal response element binding transcription factor 2): STARS Score 4
- STN1 (STN1 subunit of CST complex): STARS Score 3.97
- EFCC1 (EF-hand and coiled-coil domain containing 1): STARS Score 3.97
- LIN7B (lin-7 cell polarity scaffold B): STARS Score 3.79
- PARP1 (poly(ADP-ribose) polymerase 1): STARS Score 3.67
